# BRD-K97309399_-666_MCF7_6.0_h_10.0_um

Organism: Homo sapiens
Source: Harmonizome dataset LINCS L1000 CMAP Signatures of Differentially Expressed Genes for Small Molecules
Set type: small molecule perturbation
Association: gene-small molecule associations by differential expression of gene following small molecule perturbation
Measurement: gene expression by L1000 assay

Increased expression (39):
- PHLDA2 (pleckstrin homology like domain family A member 2)
- ELOVL6 (ELOVL fatty acid elongase 6)
- 1060P11.3
- MNDA (myeloid cell nuclear differentiation antigen)
- SRGN (serglycin)
- DHCR7 (7-dehydrocholesterol reductase)
- GLRX (glutaredoxin)
- TBC1D9 (TBC1 domain family member 9)
- SCD (stearoyl-CoA desaturase)
- FGFR3 (fibroblast growth factor receptor 3)
- HERPUD1 (homocysteine inducible ER protein with ubiquitin like domain 1)
- LDLR (low density lipoprotein receptor)
- GULP1 (GULP PTB domain containing engulfment adaptor 1)
- HMOX1 (heme oxygenase 1)
- CYP1B1 (cytochrome P450 family 1 subfamily B member 1)
- WNT5A (Wnt family member 5A)
- HSPA1A (heat shock protein family A (Hsp70) member 1A)
- FADS1 (fatty acid desaturase 1)
- SGK1 (serum/glucocorticoid regulated kinase 1)
- CPB1 (carboxypeptidase B1)
- SLC7A11 (solute carrier family 7 member 11)
- IDI1 (isopentenyl-diphosphate delta isomerase 1)
- DDIT4 (DNA damage inducible transcript 4)
- AMIGO2 (adhesion molecule with Ig like domain 2)
- KLK6 (kallikrein related peptidase 6)
- AZGP1 (alpha-2-glycoprotein 1, zinc-binding)
- NEB (nebulin)
- NTRK2 (neurotrophic receptor tyrosine kinase 2)
- IER5 (immediate early response 5)
- AKR1C3 (aldo-keto reductase family 1 member C3)
- SQLE (squalene epoxidase)
- GABRE (gamma-aminobutyric acid type A receptor subunit epsilon)
- TPD52L1 (TPD52 like 1)
- FDPS (farnesyl diphosphate synthase)
- CSTA (cystatin A)
- SERPINE2 (serpin family E member 2)
- TRIB2 (tribbles pseudokinase 2)
- KRT6B (keratin 6B)
- SOX9 (SRY-box transcription factor 9)

Decreased expression (5):
FAM107A LPL NFIB PIN1 TSPAN13
